Organism: Homo sapiens
Source: PTMsigDB
Category: sites that change under a treatment, curated by PhosphoSitePlus

Proteins with sites that go up (8):
- MAP3K7 (mitogen-activated protein kinase kinase kinase 7): T187 up; PMID 16845370, 17079228
- MAPK1 (mitogen-activated protein kinase 1): T185 up; Y187 up; PMID 16250012, 11864968
- MAPK14 (mitogen-activated protein kinase 14): T180 up; Y182 up; PMID 16845370, 11046056
- MAPK3 (mitogen-activated protein kinase 3): T202 up; Y204 up; PMID 12368275, 16250012, 11864968
- MAPK8 (mitogen-activated protein kinase 8): T183 up; Y185 up; PMID 12368275, 11062067, 16845370, 11864968
- NFKBIA (NFKB inhibitor alpha): S32 up; PMID 11297557, 8657102
- RELA (RELA proto-oncogene, NF-kB subunit): S536 up; PMID 16845370, 16467309
- TAB1 (TGF-beta activated kinase 1 (MAP3K7) binding protein 1): S438 up; PMID 14592977, 16845370

Signature: IL 1A
